Screen: Increased/decreased drug resistance in S2R+, Trametinib 50.0 nM
Species: Drosophila melanogaster
Database: BioGRID ORCS
Description: Phenotypic readout: cell proliferation|the authors identified genes with whose loss conferred increased sensitivity to trametinib (negative Z-score) or increased resistance to  trametinib (positive Z-score)
Cells: S2R+ (Drosophila melanogaster cell line)
Setup: Drug Exposure, 30 Days, Trametinib 50.0 nM
Phenotype: response to chemicals
Library: CRISPRn Targeted Sub-libraries (Perrimon, 2018) (CRISPRn, knockout, Cas9)
Format: Pool, positive and negative selection
Genes scored: 3942
Analysis: MAGeCK-MLE
Hit criterion: Score.1 (Z-score) < -10.0 OR Score.1 (Z-score) > 10.0
Study: Viswanatha R (2018), PMID 30051818

Hits (91):
- Pi3K92E (Phosphatidylinositol 3-kinase 92E): Z-score -22.9
- Rho1 (Rho1): Z-score -22.5
- Raf (Raf oncogene): Z-score -20.8
- Ssl1 (Suppressor of stem-loop mutation): Z-score -20.4
- dUTPase (Deoxyuridine triphosphatase): Z-score -19.9
- RnrS (Ribonucleoside diphosphate reductase small subunit): Z-score -19.7
- Shc (SHC-adaptor protein): Z-score -19.6
- Ocrl (Oculocerebrorenal syndrome of Lowe): Z-score -19.6
- sesB (stress-sensitive B): Z-score -18.6
- Hsc70-3 (Heat shock protein 70 cognate 3): Z-score -18.2
- ksr (kinase suppressor of ras): Z-score -17.3
- drk (downstream of receptor kinase): Z-score -16.9
- FBgn0003887: Z-score -16.6
- B52 (B52): Z-score -16.6
- anne (anne boleyn): Z-score -16.4
- kra (krasavietz): Z-score -16
- AlaRS (Alanyl-tRNA synthetase): Z-score -15.5
- Doa (Darkener of apricot): Z-score -15.3
- RpL39 (Ribosomal protein L39): Z-score -14.8
- Hsp83 (Heat shock protein 83): Z-score -14.7
- Cam (Calmodulin): Z-score -14.6
- CG5757 (uncharacterized protein): Z-score -14.3
- sau (sauron): Z-score -14.2
- Pdk1 (Phosphoinositide-dependent kinase 1): Z-score -14.1
- pnt (pointed): Z-score -13.8
- kay (kayak): Z-score -13.6
- dare (defective in the avoidance of repellents): Z-score -13.6
- S6k (Ribosomal protein S6 kinase): Z-score -13.5
- RpL3 (Ribosomal protein L3): Z-score -13.5
- csw (corkscrew): Z-score -13.4
- Nurf-38 (Nucleosome remodeling factor - 38kD): Z-score -13.4
- DNAlig3 (DNA ligase 3): Z-score -13.3
- SNF4Agamma (SNF4/AMP-activated protein kinase gamma subunit): Z-score -13.1
- AsnRS (Asparaginyl-tRNA synthetase): Z-score -13.1
- slmo (slowmo): Z-score -13.1
- RpL36A (Ribosomal protein L36A): Z-score -12.8
- shi (shibire): Z-score -12.7
- E(Pc) (Enhancer of Polycomb): Z-score -12.6
- Pp2A-29B (Protein phosphatase 2A at 29B): Z-score -12.6
- SH3PX1 (SH3 and PX domain containing 1): Z-score -12.5
- ave (aveugle): Z-score -12.5
- grp (grapes): Z-score -12.3
- BRWD3 (BRWD3): Z-score -12.3
- Pvr (PDGF- and VEGF-receptor related): Z-score -12.2
- CkIIbeta (Casein kinase II beta subunit): Z-score -12.1
- hop (hopscotch): Z-score -11.9
- RpL7 (Ribosomal protein L7): Z-score -11.9
- CysRS-m (Cysteinyl-tRNA synthetase, mitochondrial): Z-score -11.9
- awd (abnormal wing discs): Z-score -11.9
- Pgd (Phosphogluconate dehydrogenase): Z-score -11.8
- Cdk4 (Cyclin-dependent kinase 4): Z-score -11.7
- RnrL (Ribonucleoside diphosphate reductase large subunit): Z-score -11.6
- Fgop2 (Fibroblast growth factor receptor 1 oncogene partner 2): Z-score -11.6
- CG17598 (uncharacterized protein): Z-score -11.3
- RpS10b (Ribosomal protein S10b): Z-score -11.3
- Gclc (Glutamate-cysteine ligase catalytic subunit): Z-score -11.3
- Gcn2 (Gcn2): Z-score -11.2
- Abi (Abelson interacting protein): Z-score -11.2
- CG9784 (uncharacterized protein): Z-score -11.1
- rush (rush hour): Z-score -11.1
- FBgn0003732: Z-score -11
- CG8298 (uncharacterized protein): Z-score -11
- Pdhb (Pyruvate dehydrogenase E1 beta subunit): Z-score -10.9
- Mvl (Malvolio): Z-score -10.9
- mod(mdg4) (modifier of mdg4): Z-score -10.7
- Sgf11 (SAGA associated factor 11kDa): Z-score -10.7
- Sps1 (Selenophosphate synthetase 1): Z-score -10.6
- CycD (Cyclin D): Z-score -10.5
- Shmt (Serine hydroxymethyl transferase): Z-score -10.5
- eIF4E6 (eukaryotic translation initiation factor 4E6): Z-score -10.5
- GCS2alpha (Glucosidase 2 alpha subunit): Z-score -10.4
- Mps1 (Monopolar spindle 1): Z-score -10.3
- VhaAC39-1 (Vacuolar H[+] ATPase AC39 subunit 1): Z-score -10.3
- Nfs1 (Nfs1 cysteine desulfurase): Z-score -10.3
- Taf4 (TBP-associated factor 4): Z-score -10.2
- Mvd (Mevalonate diphosphate decarboxylase): Z-score -10.1
- Cka (Connector of kinase to AP-1): Z-score -10.1
- CG10809 (uncharacterized protein): Z-score -10.1
- Ak2 (Adenylate kinase 2): Z-score -10
- vis (vismay): Z-score 10.1
- ric8a (ric8a): Z-score 11
- Rab10 (Rab10): Z-score 11.1
- Sbf (SET domain binding factor): Z-score 11.3
- CG5078 (uncharacterized protein): Z-score 11.3
- Rab40 (Rab40): Z-score 11.7
- HP1e (Heterochromatin Protein 1e): Z-score 11.7
- mtm (myotubularin): Z-score 11.8
- CG10984 (uncharacterized protein): Z-score 12.1
- srp (serpent): Z-score 12.7
- PTP-ER (Protein tyrosine phosphatase-ERK/Enhancer of Ras1): Z-score 17.3
- aop (anterior open): Z-score 21.3
